Trifluridine_NCI-H2347
Homo sapiens, Harmonizome dataset Tahoe Therapeutics Tahoe 100M Perturbation Atlas

Trifluridine perturbation in NCI-H2347 cell line (Tahoe Therapeutics)

Set type: drug perturbation
Association: gene-drug perturbation associations by differential expression of gene following drug perturbation
Measurement: gene expression by RNA-seq

Increased expression (100):
HSP90AA1 ITGA2 HSP90B1 FTL HMGB2 HSPA5 HSP90AB1 CTNNB1 DCBLD2 ENO1 MT2A ALCAM CALM1 TOP2A ATP1B1 LDHA RPS3 TACSTD2 NPM1 LAMC2 BZW1 ARL6IP1 SERPINB1 PLOD2 ZFP36L1
BHLHE40 RPS12 DDIT4 BRD2 LAMB3 DUSP6 YWHAZ STAT1 ANXA2 TUBB4B SMC4 RACK1 CALM2 FTH1 MBNL1 EIF4G2 MKI67 ASPH TXNIP CD44 EGR1 NAP1L1 BNIP3L RPS2 NCOA7
NFKBIA RNF19A NAMPT ELL2 KLF6 RPS7 SPTBN1 INPP4B RPS17 HMGA1 CD55 FNBP1L RAD21 NDRG1 ANO6 HSPA8 RPLP0 DSPP AHR TAF1D ATP2B4 EZR PPP1R15A CENPE ZBTB38
HNRNPH1 ZNF292 FLNA SLC38A1 NFKBIZ C6orf62 CTSS SERINC1 SEMA3B SGMS2 ARIH1 RPL9 HYOU1 ABL2 LAMC1 BAZ1A SKP1 NFE2L1 SMAD3 TFPI2 SDC4 DST EGFR PPP1R12A RPL7

Decreased expression (100):
- GAPDH (glyceraldehyde-3-phosphate dehydrogenase)
- POTEF (POTE ankyrin domain family member F)
- ACTG1 (actin gamma 1)
- RPL35A (ribosomal protein L35a)
- TMSB10 (thymosin beta 10)
- UBC (ubiquitin C)
- IGFBP3 (insulin like growth factor binding protein 3)
- LPP (LIM domain containing preferred translocation partner in lipoma)
- TMSB4X (thymosin beta 4 X-linked)
- FNDC3B (fibronectin type III domain containing 3B)
- MDK (midkine)
- LIMCH1 (LIM and calponin homology domains 1)
- S100A10 (S100 calcium binding protein A10)
- GRB10 (growth factor receptor bound protein 10)
- TSC22D2 (TSC22 domain family member 2)
- KRT7 (keratin 7)
- RPL34 (ribosomal protein L34)
- EXT1 (exostosin glycosyltransferase 1)
- LY6E (lymphocyte antigen 6 family member E)
- RPL8 (ribosomal protein L8)
- RPS23 (ribosomal protein S23)
- CCND1 (cyclin D1)
- VEGFA (vascular endothelial growth factor A)
- FN1 (fibronectin 1)
- UBE2H (ubiquitin conjugating enzyme E2 H)
- P4HA1 (prolyl 4-hydroxylase subunit alpha 1)
- CD2AP (CD2 associated protein)
- FAM3C (FAM3 metabolism regulating signaling molecule C)
- PDLIM5 (PDZ and LIM domain 5)
- PTMA (prothymosin alpha)
- MCU (mitochondrial calcium uniporter)
- GOLGA4 (golgin A4)
- HLA-B (major histocompatibility complex, class I, B)
- MBOAT2 (membrane bound glycerophospholipid O-acyltransferase 2)
- RCOR1 (REST corepressor 1)
- FBXO32 (F-box protein 32)
- F3 (coagulation factor III, tissue factor)
- PTK2 (protein tyrosine kinase 2)
- FBXO34 (F-box protein 34)
- MICAL3 (microtubule associated monooxygenase, calponin and LIM domain containing 3)
- NPEPPS (aminopeptidase puromycin sensitive)
- GNAS (GNAS complex locus)
- WASF2 (WASP family member 2)
- AP3B1 (adaptor related protein complex 3 subunit beta 1)
- LGALS3 (galectin 3)
- ARHGAP20 (Rho GTPase activating protein 20)
- ARID4B (AT-rich interaction domain 4B)
- RBPJ (recombination signal binding protein for immunoglobulin kappa J region)
- RPS6 (ribosomal protein S6)
- HSPB1 (heat shock protein family B (small) member 1)
- CD63 (CD63 molecule)
- SEC31A (SEC31 homolog A, COPII component)
- EIF1 (eukaryotic translation initiation factor 1)
- ITCH (itchy E3 ubiquitin protein ligase)
- ACBD3 (acyl-CoA binding domain containing 3)
- RPS15 (ribosomal protein S15)
- KMT2C (lysine methyltransferase 2C)
- ARF4 (ARF GTPase 4)
- RPS19 (ribosomal protein S19)
- KRT8 (keratin 8)
- TMEM263 (transmembrane protein 263)
- ZFAND6 (zinc finger AN1-type containing 6)
- SRPK2 (SRSF protein kinase 2)
- TRIO (trio Rho guanine nucleotide exchange factor)
- COPA (coat protein complex I subunit alpha)
- ERBIN (erbb2 interacting protein)
- MRPS6 (mitochondrial ribosomal protein S6)
- RAB1A (RAB1A, member RAS oncogene family)
- RPL32 (ribosomal protein L32)
- COPB2 (coat protein complex I subunit beta 2)
- AHNAK (AHNAK nucleoprotein)
- PPDPF (pancreatic progenitor cell differentiation and proliferation factor)
- RRBP1 (ribosome binding protein 1)
- RHOA (ras homolog family member A)
- RPS11 (ribosomal protein S11)
- FNIP1 (folliculin interacting protein 1)
- P4HB (prolyl 4-hydroxylase subunit beta)
- MDM2 (MDM2 proto-oncogene)
- UBE2E1 (ubiquitin conjugating enzyme E2 E1)
- BBX (BBX high mobility group box domain containing)
- TM4SF1 (transmembrane 4 L six family member 1)
- PPARD (peroxisome proliferator activated receptor delta)
- RPS29 (ribosomal protein S29)
- UBR5 (ubiquitin protein ligase E3 component n-recognin 5)
- STAT3 (signal transducer and activator of transcription 3)
- MYO6 (myosin VI)
- RPS21 (ribosomal protein S21)
- TMEM165 (transmembrane protein 165)
- ASH1L (ASH1 like histone lysine methyltransferase)
- RPL23 (ribosomal protein L23)
- CTSD (cathepsin D)
- SMURF1 (SMAD specific E3 ubiquitin protein ligase 1)
- RALA (RAS like proto-oncogene A)
- RALGPS2 (Ral GEF with PH domain and SH3 binding motif 2)
- B4GALT5 (beta-1,4-galactosyltransferase 5)
- SMURF2 (SMAD specific E3 ubiquitin protein ligase 2)
- VCL (vinculin)
- RSF1 (remodeling and spacing factor 1)
- ABCA1 (ATP binding cassette subfamily A member 1)
- DDX24 (DEAD-box helicase 24)
